# ITPRID2

Organism: Homo sapiens
Source: Harmonizome dataset CM4AI KOLF21J CRISPRi Gene Perturbation Atlas
Set type: gene perturbation
Association: gene-gene perturbation associations by differential expression of gene A following perturbation of gene B
Measurement: gene expression by RNA-seq

ITPR interacting domain containing 2 (NCBI Entrez Gene Database, 6744)

Increased expression (249):
SLC6A19, SKOR2, ELSPBP1, GJB1, DSG3, ESX1, SSTR3, MFAP4, GPR22, FAM221B, RAPSN, CYP4A11, ADTRP, ABCC9, INHBE, INHBC, ZACN, HTR6, SERPINA10, KLRK1, CX3CL1, CAMP, WNT3A, F7, GMFG,
PSCA, TWIST1, G6PC2, CD22, TSSK1B, DBH, IRX5, NLRP5, SERPINC1, NKPD1, TGM4, TMEM132C, GAD1, CPB2, F2, B3GNT3, MMP20, MPL, TM4SF1, MYO1A, CPLX4, RSPH1, RNF38, IFNE, CCDC116,
ACKR5, MGAT4D, ACER1, HTRA4, KRT86, SPRR2G, FMOD, PPP1R17, MYPN, XKR3, GPR37L1, PNLIPRP2, CCER2, SPMIP11, CIMAP1A, H3-7, CALHM5, MYOCOS, STING1, ARX, GBP1, ROPN1L, GPX5, LY6H, GCSAM,
CSAG1, GGACT, CLIP4, BBS5, VSX2, PTGDR2, COXFA4L2, PTPRC, ACOT1, IL12RB1, USH1G, APOBEC4, SCN7A, PRG3, OR13H1, LGSN, GPR83, GPR132, PLEK2, FGFBP1, VCX3A, SAA1, NPFF, OR5P3, SLC6A12,
EGR3, FAM222A, CLRN2, BTNL8, SERPINB11, POF1B, TTC16, MESP1, ZC3H12D, RBM24, SPHKAP, KCNA6, RAD21L1, SEMG1, GOLGA6C, PRH2, NOX1, P2RX2, KCNF1, TMED5, CPA2, NIPAL4, SPINK9, SERINC4, HTR1E,
TRIM50, KAZALD1, TRIM55, ENTPD3, MS4A1, MAP3K19, IL19, BPI, DHH, CABP7, BCL2L15, ABHD1, POTEE, WNT2, STMND1, PLGLB1, NUTM2F, C22orf31, GJC2, CHRM4, FGF17, GOLGA8K, GCNT3, LRRC74B, OR52N2,
VWC2, ITGA8, PIK3R6, SLC28A1, IL11, TMPPE, KRT13, LRRC25, PLA2G4D, PCDHGB4, FAIM2, CHRFAM7A, FCN3, FCN1, SERPINB3, SPRN, GPR150, GBX2, POU4F3, SERPINB5, HLF, TRIM25, MRPL10, CNTROB, MAPT,
CA13, MYBPC2, GTPBP4, TGFBRAP1, PCK2, ZDHHC18, NSMAF, OSBPL7, ZNF70, DBP, C14orf132, DIP2A, C17orf113, FANCI, TM9SF1, KLK10, LRRC28, NDE1, RIT1, DTWD2, HSPA5, GPAM, DR1, ARSG, GINS4,
C19orf73, UGP2, XRCC3, ITSN1, VAT1, ZNF770, RAB7A, SLC12A4, SLC25A26, MRPL22, TCP11L1, FAM163A, CASZ1, TBCCD1, GFRA3, CCDC78, HDAC5, TMEM45B, IRF4, ENDOD1, H3C13, PRSS50, MC1R, PIERCE2, DCC,
RAB3GAP1, HBP1, HNRNPA2B1, CEBPB, RPGR, SYCE1L, HECTD1, TET1, NAT10, NXN, FNBP1, AFTPH, BAD, MLYCD, NINJ1, CACNA1D, C1orf52, HDGFL3, SNN, ASPHD2, NHLRC3, C19orf47, RTL8A, SLC6A15

Decreased expression (113):
- ADIRF (adipogenesis regulatory factor)
- NTSR1 (neurotensin receptor 1)
- ADPRH (ADP-ribosylarginine hydrolase)
- KCNJ6 (potassium inwardly rectifying channel subfamily J member 6)
- SCARF1 (scavenger receptor class F member 1)
- KIF25 (kinesin family member 25)
- RIBC1 (RIB43A domain with coiled-coils 1)
- MAPK8IP2 (mitogen-activated protein kinase 8 interacting protein 2)
- FAM78A (family with sequence similarity 78 member A)
- PTPRB (protein tyrosine phosphatase receptor type B)
- AURKC (aurora kinase C)
- OR2AG2 (olfactory receptor family 2 subfamily AG member 2)
- ADAM12 (ADAM metallopeptidase domain 12)
- HES3 (hes family bHLH transcription factor 3)
- ABCA10 (ATP binding cassette subfamily A member 10)
- EQTN (equatorin)
- HGF (hepatocyte growth factor)
- NPAS4 (neuronal PAS domain protein 4)
- STYK1 (STY kinase 1)
- FOXR1 (forkhead box R1)
- CTSO (cathepsin O)
- MS4A15 (membrane spanning 4-domains A15)
- SLC23A3 (solute carrier family 23 member 3)
- ABCC11 (ATP binding cassette subfamily C member 11)
- GABRA4 (gamma-aminobutyric acid type A receptor subunit alpha4)
- LEP (leptin)
- SGK2 (serum/glucocorticoid regulated kinase 2)
- CNTNAP4 (contactin associated protein family member 4)
- SERPINB4 (serpin family B member 4)
- GPRC6A (G protein-coupled receptor class C group 6 member A)
- CD160 (CD160 molecule)
- ANAPC16 (anaphase promoting complex subunit 16)
- ZNF17 (zinc finger protein 17)
- RPRD2 (regulation of nuclear pre-mRNA domain containing 2)
- MASP2 (MBL associated serine protease 2)
- SULT1C2 (sulfotransferase family 1C member 2)
- CBX4 (chromobox 4)
- LRRTM1 (leucine rich repeat transmembrane neuronal 1)
- ZNF408 (zinc finger protein 408)
- CAPN1 (calpain 1)
- RUBCNL (rubicon like autophagy enhancer)
- ANKS1B (ankyrin repeat and sterile alpha motif domain containing 1B)
- GDF15 (growth differentiation factor 15)
- CSMD1 (CUB and Sushi multiple domains 1)
- TGFBR3 (transforming growth factor beta receptor 3)
- STMP1 (short transmembrane mitochondrial protein 1)
- NOL9 (nucleolar protein 9)
- CDH12 (cadherin 12)
- RNF43 (ring finger protein 43)
- RIDA (reactive intermediate imine deaminase A)
- RP2 (RP2 activator of ARL3 GTPase)
- UACA (uveal autoantigen with coiled-coil domains and ankyrin repeats)
- AKR1C1 (aldo-keto reductase family 1 member C1)
- XPR1 (xenotropic and polytropic retrovirus receptor 1)
- MYZAP (myocardial zonula adherens protein)
- LAG3 (lymphocyte activating 3)
- NCAN (neurocan)
- IGFL4 (IGF like family member 4)
- YY1AP1 (YY1 associated protein 1)
- HAPSTR1 (HUWE1 associated protein modifying stress responses)
- CORO1A (coronin 1A)
- SCN3B (sodium voltage-gated channel beta subunit 3)
- DEGS2 (delta 4-desaturase, sphingolipid 2)
- TNS2 (tensin 2)
- PPP1R3F (protein phosphatase 1 regulatory subunit 3F)
- CERS6 (ceramide synthase 6)
- RHOU (ras homolog family member U)
- GDF5 (growth differentiation factor 5)
- DCLK3 (doublecortin like kinase 3)
- POLI (DNA polymerase iota)
- TRIM38 (tripartite motif containing 38)
- OCA2 (OCA2 melanosomal transmembrane protein)
- TNFSF12 (TNF superfamily member 12)
- MICALL1 (MICAL like 1)
- TRIM52 (tripartite motif containing 52)
- WIF1 (Wnt inhibitory factor 1)
- RAD51B (RAD51 paralog B)
- IFI16 (interferon gamma inducible protein 16)
- ZBTB42 (zinc finger and BTB domain containing 42)
- VSTM2A (V-set and transmembrane domain containing 2A)
- DCAF6 (DDB1 and CUL4 associated factor 6)
- PROM1 (prominin 1)
- TMEM230 (transmembrane protein 230)
- MCRS1 (microspherule protein 1)
- FDFT1 (farnesyl-diphosphate farnesyltransferase 1)
- MSH3 (mutS homolog 3)
- MLH3 (mutL homolog 3)
- ANGPTL1 (angiopoietin like 1)
- SLC35G1 (solute carrier family 35 member G1)
- RBIS (ribosomal biogenesis factor)
- GAB1 (GRB2 associated binding protein 1)
- SEMA6D (semaphorin 6D)
- DHX58 (DExH-box helicase 58)
- ARHGEF1 (Rho guanine nucleotide exchange factor 1)
- ZNF875 (zinc finger protein 875)
- ZNF576 (zinc finger protein 576)
- PRIM2 (DNA primase subunit 2)
- MYCL (MYCL proto-oncogene, bHLH transcription factor)
- CEP63 (centrosomal protein 63)
- CHST15 (carbohydrate sulfotransferase 15)
- SLC7A6OS (solute carrier family 7 member 6 opposite strand)
- CCDC149 (coiled-coil domain containing 149)
- CLEC16A (C-type lectin domain containing 16A)
- HNRNPD (heterogeneous nuclear ribonucleoprotein D)
- TBCE (tubulin folding cofactor E)
- SNIP1 (Smad nuclear interacting protein 1)
- CDKL5 (cyclin dependent kinase like 5)
- ALDOA (aldolase, fructose-bisphosphate A)
- FOS (Fos proto-oncogene, AP-1 transcription factor subunit)
- CCNI (cyclin I)
- STK33 (serine/threonine kinase 33)
- RGL1 (ral guanine nucleotide dissociation stimulator like 1)
- LYSMD3 (LysM domain containing 3)
